Organism: Homo sapiens
Source: Enrichr library LINCS L1000 Chem Pert Consensus Sigs
Set type: genes differentially expressed after treatment with a drug or compound
Resource: https://maayanlab.cloud/sigcom-lincs/#/Download

Up-regulated or higher (245):
ABHD2, ACAT2, ACSL1, ACSL3, ADGRF5, ADGRG2, AEBP1, AHR, ALDH8A1, AMIGO2, ANK2, ANKRD10, ANP32E, ARHGEF2, ARMCX1, ATF1, ATP5ME, ATP8B1, AVL9, BARD1, BGN, BHLHE40, BICC1, C2CD5, CALCA,
CCL19, CCNB1, CCNF, CCNG2, CDC20, CDH2, CDKN1B, CEP170, CFB, CHI3L1, CIT, CKS2, CLGN, COL10A1, COL16A1, COMP, CRY1, CTBP1, CTSD, CTSK, CXCL9, CYP1B1, CYP51A1, DAPK1, DBF4,
DBI, DCN, DDIT4, DDX39A, DEGS1, DHCR24, DHCR7, DLC1, DNAJB14, DOCK9, DPYSL2, DUSP6, DUSP7, EBP, ECM1, EDEM1, ELN, ELOVL5, ELOVL6, EML3, ENG, ENPP1, ERG, ERG28, FADS1,
FADS2, FAP, FASN, FBLN2, FDFT1, FDPS, FGL1, FIS1, FRZB, GAL, GAS2, GLS, GNG11, GNPDA1, GPSM2, GPX3, GPX4, GRB10, GRSF1, GUCY1A1, GUCY1B1, HAUS3, HMGB2, HMGB3, HMGCR,
HMGCS1, HMOX1, HOPX, HOXC6, HP, HSD17B12, HSD17B7, IDH1, IDI1, IL13RA2, INSIG1, IRX5, ITGBL1, JADE2, JUND, KANK1, KCNE4, KCNS3, KIF14, KIF1A, KIF5B, KRAS, LAMP5, LDLR, LGR4,
LIPG, LPCAT1, LPIN1, LRFN4, LRP8, LRRC15, LSM5, LSS, LY6E, MAD2L1, MAGED1, MAP7, MBP, ME1, MELK, MFHAS1, MGAT2, MSMO1, MTRR, MVD, NINJ2, NNMT, NOTCH2NLA, NPC1, NPY,
NPY1R, NR1D2, NRP1, NSDHL, OSBPL8, PAIP1, PANK3, PAXIP1, PCDH17, PCP4, PCYOX1, PCYT2, PDE10A, PDGFRA, PEG10, PHACTR2, PHTF2, PHYH, PKM, PLAAT1, PLAAT3, PLCB3, PNPLA3, POSTN, POU2AF1,
PPP1R14B, PSD3, PTER, PTGIS, PTP4A2, PTP4A3, PTPN13, PTPRD, QPRT, RAD21, RAP2A, RARRES2, RCAN2, RGL1, RRAGC, RRAGD, SAC3D1, SC5D, SCAF11, SCD, SCG5, SCGB2A2, SEC23A, SEH1L, SFRP4,
SFTPB, SIGLEC15, SKP2, SLC20A1, SLC29A2, SLC2A6, SLC38A1, SLIT2, SMAD6, SMAD7, SNRPG, SOCS5, SPIN1, SPP1, SPRED2, SPRY2, SQLE, SREBF2, STEAP3, SYNE1, SYNJ2, TECR, TENM4, TEX30, TFPI,
THBS2, TIMM17B, TM4SF1, TMEM97, TNK2, TNS3, TPSAB1, TPSB2, TUBGCP3, TXLNA, TXNDC9, TYMS, UAP1L1, UGDH, WASF1, WASL, ZBTB18, ZBTB20, ZEB2, ZMIZ1

Down-regulated or lower (244):
GPC4, DNAJB2, CAV2, SLC2A1, CAV1, SP110, SYNGR2, MAL, CD44, PDE4B, SERPINB4, F3, LRRN3, AQP3, GALC, SCGB1A1, ID3, IGBP1, SELENOW, LETMD1, CXCL8, SNCAIP, CNN1, RPA2, CSGALNACT1,
WLS, FKBP4, GLIPR1, PPOX, SLPI, ABCG2, VAMP8, EGR1, FDXR, SIK1, DEFB1, RSL1D1, SLC6A8, CCL20, CA2, SPRR3, MMP12, TNFAIP3, S100A10, EDN3, CXCL5, FOSB, ECI2, SUPT4H1, COL21A1,
PTPRZ1, MSX1, AKR1B10, MMP10, UQCRC2, CSRP2, BTG3, GRB7, EIF3D, CD40, KRT17, SERPINB9, DMD, PLEKHA1, HOXB7, PI3, TUBB2A, TACSTD2, CASC3, TP53I3, TUFT1, ISG15, LY6D, KRT5, BID,
CTSC, GPRC5A, ANXA1, LITAF, WFDC1, PALLD, PRAME, KRT15, TMEM230, LCP1, GABRP, ZYX, SAT1, TMEM45A, SELENOP, IL32, CCL5, IFI27, KRT13, FCGBP, SERPINA3, RNASET2, CXCL1, NOD2, NLRP2,
TFF1, ETHE1, TCN1, CDKN1A, POLD4, EIF5A, MUC5AC, CLDN10, PGAP3, PHB2, HSD11B2, DHRS3, STAR, CLCA4, P3H2, ZNF395, LMO4, CLU, PLCB1, ITGB7, MT1G, S100A7, DHRS9, PRKCQ, GABARAPL1,
COL4A5, ACTG2, CXADR, COG7, DUOX2, IRF6, MAOA, GNLY, SP140L, MKNK1, CSTA, DLST, RGCC, EIF2S3, ZNF185, LMOD1, KRT81, S100A8, RELB, BIRC3, ADAM28, GYPC, CCNB1IP1, ALDH1A1, MXI1,
PDZK1IP1, CLTB, WFDC2, MED24, TNFRSF12A, RHOB, SCGB2A1, STOM, CD48, PMAIP1, TARBP1, SESN1, DHRS7, NELL2, GSDMB, MX1, FGFR3, NEBL, IGFBP2, SERPINB3, NDRG1, KRT18, FLNA, CARMIL1, EGR3,
PDE8B, CADM1, ALOX5AP, HSPD1, GNA13, NEDD9, CLDN8, PMM2, ST14, COL4A6, GATM, TPM2, EMX2, CORO1A, ADM, CX3CL1, DRC9, CDH1, SPRR1B, CKB, HBB, MT1F, GDE1, LIMA1, BTG2,
PAK1, KRT6B, SMAD3, CAMK2N1, LTB, SAP18, SAMHD1, RGS10, IRF1, STX12, GSTM3, LAMA3, FXYD3, LTA4H, WNT5A, DAZAP2, TNFSF10, KRT6A, ISG20, EGR2, TXNL4B, GJA1, TXNIP, ARNT2, STK38L,
ABLIM1, TSPAN1, DAXX, JOSD1, MYL9, CLCA2, GADD45B, HLA-B, KLF4, S100A9, TAF12, SP100, GBP2, ATF3, GPM6B, JUN, F2RL1, PRF1, RBP1

Gene list: DL-PDMP
